# CPC004 HEPG2 6H-paroxetine hydrochloride-10.0

Organism: Homo sapiens
Source: Enrichr library LINCS L1000 Chem Pert
Set type: genes differentially expressed after treatment with a drug or compound
Resource: https://clue.io/

Up-regulated or higher (48):
CPEB3 ABCC3 BBS4 AJAP1 HTR3A TSPAN6 CSTF1 PPP1R14B CYP2R1 C5 KHDRBS3 TM9SF3 CDC42BPA ADI1 ARHGAP22 KAT7 ABCC6 SPINK2 LIMCH1 PSMA7 ATXN7L1 ZBTB3 OTOF BAG3 ANXA2P1
PRY MNAT1 NHLRC2 DDX17 APOF DDR1 AGPAT5 HAB1 ATN1 ATOX1 CDK1 GTF2E2 CFLAR C2CD2 DSG2 FLII CENPN STX1A ELSPBP1 DGCR6L FGA AMPH CPLX2

Down-regulated or lower (42):
ACSBG1 ADRB3 ALDH3A2 ATP6V1F AVEN B9D2 BEX4 BMAL1 CARMIL1 CCDC33 CCDC40 CCL5 CEP85 CLCA2 CORO1A CYB561D2 CYP2A7 DCP1A DLEC1 DNAH6 DNASE2 DRAP1 DYNLL1 DYRK1B EID1
FKBP4 FN1 FUT9 HCN2 HLA-DRA IFNGR1 KCNMA1 LSM14A NOP14-AS1 NRXN2 PHC1 PHKA1 PRKACA RMC1 SLC25A13 TES TIPARP
